Organism: Homo sapiens
Source: Harmonizome dataset CM4AI KOLF21J CRISPRi Gene Perturbation Atlas
Set type: gene perturbation
Association: gene-gene perturbation associations by differential expression of gene A following perturbation of gene B
Measurement: gene expression by RNA-seq

Increased expression (278):
CPO PCDHB9 GATA3 UROC1 ZAR1L ARHGDIG CRYBA4 TBX22 HSD17B13 FOXP3 DCDC2B APOA1 DRD3 ALPK2 HSD3B7 GALNT9 SLC44A4 PCDHGB2 TF PLA2G2C REM2 ADGRF1 IL12A ACP7 MUC1
IRF2-DT RSPH1 SLITRK3 ACP4 NR4A3 ALKAL1 CHRND ZNF284 SLC16A8 EPPIN TEX13B KCNJ4 MILR1 MTTP TM4SF20 TSGA13 PKP1 HORMAD1 TMEM151A C1orf116 SSTR1 GLUD2 PAX6 ARHGAP36 TNS4
CA10 RLN1 F2 HORMAD2 DPPA3 C8orf74 NUDT18 TMEM121 SPINK13 LRRC66 SHISA7 HBG2 MYCT1 CA6 BRINP3 GADL1 SFTPB C3orf22 PTGER1 CACNG1 C2orf80 GMFG OR2AJ1 LRRC63 TRIM10
LOC124901449 MAGIX REP15 SYT15 LTF OR10AG1 PABPC1L2B CLDN23 CCR8 CREB3L3 KCNT1 SLC45A2 IMPG2 FCMR LRTM3 SPMAP2L SPMIP6 CFAP144 SPAAR ZSCAN5C MUCL3 CFAP299 MARCHF10 NECTIN4 TCERG1L
REC114 ZNF575 CCDC92 SYCP1 KLHL34 PLEKHG7 NYAP2 OR5H2 NKAPL BNIPL SACK1A SLC26A7 BTN1A1 NANOS3 RAET1E FPR1 MSX1 LIX1 ERVFRD-1 CLDN5 TFPI SVEP1 MTNR1B LIPJ ATP13A5
ERAS TAS2R31 PGAM4 TSPYL6 NTN5 MAGED4B FCN3 CYBB CMTM2 PLA2G12B CPZ AGAP2 PLD6 CARD6 CARNS1 NELL1 SLC28A1 TICAM1 ZBED6 SLC8A3 SLFN12L ASAH2 NPAS4 PXT1 SHOX2
RNF112 KCNF1 CPA2 NTF4 HUS1B DHH CYS1 DRD2 GABRR1 ENTPD8 HAVCR1 ZNF843 SLC36A3 OR56A1 DNAH10 LY96 DPRX PRR30 HLA-DQA1 WFDC9 OAZ3 POU2AF1 HLA-DRB5 C22orf31 FAM9B
DHRS2 GAS2L2 RASGRF1 PENK CD22 ACADL PRR29 FAM181B MOS B3GNT8 IL2RB SEZ6L TMC8 TMEM255A ETV7 ETV2 CSNK2A3 MNX1 IRX3 PASD1 CACNG3 DAW1 ZNF648 PSTPIP1 VWC2L
ANXA8 TGM6 SLX1B PRSS37 DLX2 AKR7A3 MCOLN3 ETFBKMT MYT1L VPS4B ZNF697 PDE4A TACC2 ARL8B XYLT2 STAR BIK MYBPHL CARD14 PACRG XIRP2 SPTB MIS18A ANKRD36 PALD1
CNTNAP5 ZNF737 HIVEP3 SLC23A2 RSBN1L RAVER2 BIRC2 EXD1 H3C4 MMGT1 ZNF701 DEPDC5 PKMYT1 APP FAM43A ZDHHC16 VARS2 PRKCZ NAA11 ELL3 HOGA1 AKAP3 DTNBP1 SNX8 AQP5
IRF4 SLC5A6 COMTD1 CSTPP1 KCNQ4 LIMA1 ARHGAP25 HMGCR ZNF8 JDP2 CTDSP2 SPON1 ASB6 CCDC30 RWDD1 C1orf122 PDSS2 GSDMD FIG4 MLF2 PCLAF ZC3H12B FOXP4 UNC5B POLR3A
ZBTB39 ZNF416 ZNF488

Decreased expression (115):
- AKR1C1 (aldo-keto reductase family 1 member C1)
- KPNA7 (karyopherin subunit alpha 7)
- NECAB2 (N-terminal EF-hand calcium binding protein 2)
- RCBTB2 (RCC1 and BTB domain containing protein 2)
- IL17RE (interleukin 17 receptor E)
- FAM168B (family with sequence similarity 168 member B)
- SHISA3 (shisa family member 3)
- TMPRSS11E (transmembrane serine protease 11E)
- ACKR3 (atypical chemokine receptor 3)
- LTC4S (leukotriene C4 synthase)
- B3GALT2 (beta-1,3-galactosyltransferase 2)
- GABRB2 (gamma-aminobutyric acid type A receptor subunit beta2)
- FBXO32 (F-box protein 32)
- DUSP28 (dual specificity phosphatase 28)
- DNAH1 (dynein axonemal heavy chain 1)
- OSBPL7 (oxysterol binding protein like 7)
- PHYHIPL (phytanoyl-CoA 2-hydroxylase interacting protein like)
- ECEL1 (endothelin converting enzyme like 1)
- PRDM1 (PR/SET domain 1)
- RAMP1 (receptor activity modifying protein 1)
- ZNF467 (zinc finger protein 467)
- TNC (tenascin C)
- LCN15 (lipocalin 15)
- SLC5A8 (solute carrier family 5 member 8)
- RPA4 (replication protein A4)
- MYORG (myogenesis regulating glycosidase)
- MRAP (melanocortin 2 receptor accessory protein)
- CCDC163 (CCDC163 homolog)
- CIROZ (ciliated left-right organizer protein containing ZP-N domains)
- MYO18B (myosin XVIIIB)
- GPR68 (G protein-coupled receptor 68)
- NPM2 (nucleophosmin/nucleoplasmin 2)
- CYP2C8 (cytochrome P450 family 2 subfamily C member 8)
- ZNF750 (zinc finger protein 750)
- SPAG4 (sperm associated antigen 4)
- PPM1M (protein phosphatase, Mg2+/Mn2+ dependent 1M)
- EFCAB9 (EF-hand calcium binding domain 9)
- KCNS1 (potassium voltage-gated channel modifier subfamily S member 1)
- CD79B (CD79b molecule)
- MFSD6L (major facilitator superfamily domain containing 6 like)
- EIF4E1B (eukaryotic translation initiation factor 4E family member 1B)
- CAMK2B (calcium/calmodulin dependent protein kinase II beta)
- HAO2 (hydroxyacid oxidase 2)
- CFAP141 (cilia and flagella associated protein 141)
- ERMAP (erythroblast membrane associated protein (Scianna blood group))
- MRPS35 (mitochondrial ribosomal protein S35)
- USP21 (ubiquitin specific peptidase 21)
- KATNAL1 (katanin catalytic subunit A1 like 1)
- MEI4 (meiotic double-stranded break formation protein 4)
- APBB3 (amyloid beta precursor protein binding family B member 3)
- SOX15 (SRY-box transcription factor 15)
- BEND5 (BEN domain containing 5)
- ICOSLG (inducible T cell costimulator ligand)
- CRTC2 (CREB regulated transcription coactivator 2)
- ZNF177 (zinc finger protein 177)
- TIFA (TRAF interacting protein with forkhead associated domain)
- PKP3 (plakophilin 3)
- SLC45A1 (solute carrier family 45 member 1)
- DGCR2 (DiGeorge syndrome critical region gene 2)
- BOC (BOC cell adhesion associated, oncogene regulated)
- CHTF18 (chromosome transmission fidelity factor 18)
- WDR27 (WD repeat domain 27)
- JUND (JunD proto-oncogene, AP-1 transcription factor subunit)
- KAT2A (lysine acetyltransferase 2A)
- GALR1 (galanin receptor 1)
- MAP4K1 (mitogen-activated protein kinase kinase kinase kinase 1)
- FOSL1 (FOS like 1, AP-1 transcription factor subunit)
- USP18 (ubiquitin specific peptidase 18)
- SMIM29 (small integral membrane protein 29)
- ACAP3 (ArfGAP with coiled-coil, ankyrin repeat and PH domains 3)
- COLGALT2 (collagen beta(1-O)galactosyltransferase 2)
- ZFAND2A (zinc finger AN1-type containing 2A)
- TMEM219 (transmembrane protein 219)
- HTR1A (5-hydroxytryptamine receptor 1A)
- RAB3B (RAB3B, member RAS oncogene family)
- ZNF444 (zinc finger protein 444)
- CBX4 (chromobox 4)
- TMEM187 (transmembrane protein 187)
- ACKR4 (atypical chemokine receptor 4)
- UPK1A (uroplakin 1A)
- SERPINF2 (serpin family F member 2)
- ARV1 (ARV1 fatty acid homeostasis modulator)
- FANCB (FA complementation group B)
- LMO7 (LIM domain 7)
- KIF1C (kinesin family member 1C)
- UCMA (upper zone of growth plate and cartilage matrix associated)
- PLXDC1 (plexin domain containing 1)
- ZNF619 (zinc finger protein 619)
- IFIT1 (interferon induced protein with tetratricopeptide repeats 1)
- SHISA4 (shisa family member 4)
- DZIP1 (DAZ interacting zinc finger protein 1)
- ASCC3 (activating signal cointegrator 1 complex subunit 3)
- DDRGK1 (DDRGK domain containing 1)
- BCDIN3D (BCDIN3 domain containing RNA methyltransferase)
- YIF1B (Yip1 interacting factor homolog B, membrane trafficking protein)
- IFITM2 (interferon induced transmembrane protein 2)
- CCS (copper chaperone for superoxide dismutase)
- TUFT1 (tuftelin 1)
- HIGD2A (HIG1 hypoxia inducible domain family member 2A)
- TANGO6 (transport and golgi organization 6 homolog)
- FADS3 (fatty acid desaturase 3)
- STXBP6 (syntaxin binding protein 6)
- POLA1 (DNA polymerase alpha 1, catalytic subunit)
- PFKFB4 (6-phosphofructo-2-kinase/fructose-2,6-biphosphatase 4)
- N4BP2 (NEDD4 binding protein 2)
- GPR37 (G protein-coupled receptor 37)
- NDST3 (N-deacetylase and N-sulfotransferase 3)
- BNC2 (basonuclin zinc finger protein 2)
- TMEM141 (transmembrane protein 141)
- POM121 (POM121 transmembrane nucleoporin)
- IFNLR1 (interferon lambda receptor 1)
- IPCEF1 (interaction protein for cytohesin exchange factors 1)
- MAGI1 (membrane associated guanylate kinase, WW and PDZ domain containing 1)
- PPP3CB (protein phosphatase 3 catalytic subunit beta)
- POU3F1 (POU class 3 homeobox 1)

Set: USP54
ubiquitin specific peptidase 54.  (NCBI Entrez Gene Database, 159195)
